CPC019 MCF7 6H-BRD-K79131428-10.0
Homo sapiens, Enrichr library LINCS L1000 Chem Pert

Set type: genes differentially expressed after treatment with a drug or compound
Resource: https://clue.io/

Up-regulated or higher (66):
- LCOR (ligand dependent nuclear receptor corepressor)
- ASH1L (ASH1 like histone lysine methyltransferase)
- PRKAG2 (protein kinase AMP-activated non-catalytic subunit gamma 2)
- COLGALT2 (collagen beta(1-O)galactosyltransferase 2)
- CACNA1D (calcium voltage-gated channel subunit alpha1 D)
- GYS1 (glycogen synthase 1)
- MVB12B (multivesicular body subunit 12B)
- SLC27A3 (solute carrier family 27 member 3)
- NAXD (NAD(P)HX dehydratase)
- PLS1 (plastin 1)
- APOC4 (apolipoprotein C4)
- MSX1 (msh homeobox 1)
- IL17RC (interleukin 17 receptor C)
- GYPA (glycophorin A (MNS blood group))
- CCL25 (C-C motif chemokine ligand 25)
- MYCBP2 (MYC binding protein 2)
- AGL (amylo-alpha-1,6-glucosidase and 4-alpha-glucanotransferase)
- TCF21 (transcription factor 21)
- RASL10A (RAS like family 10 member A)
- RPA2 (replication protein A2)
- BRCA2 (BRCA2 DNA repair associated)
- ADAR (adenosine deaminase RNA specific)
- CEP76 (centrosomal protein 76)
- MLN (motilin)
- ATP11A (ATPase phospholipid transporting 11A)
- ARHGDIA (Rho GDP dissociation inhibitor alpha)
- LDB3 (LIM domain binding 3)
- PNLIPRP1 (pancreatic lipase related protein 1)
- OR10J1 (olfactory receptor family 10 subfamily J member 1)
- KARS1 (lysyl-tRNA synthetase 1)
- TAPBPL (TAP binding protein like)
- NRP2 (neuropilin 2)
- SSBP2 (single stranded DNA binding protein 2)
- GDI2 (GDP dissociation inhibitor 2)
- MYO1F (myosin IF)
- DSG2 (desmoglein 2)
- GOLGA2 (golgin A2)
- CCDC144A (coiled-coil domain containing 144A)
- PMAIP1 (phorbol-12-myristate-13-acetate-induced protein 1)
- CBFA2T2 (CBFA2/RUNX1 partner transcriptional co-repressor 2)
- CDK13 (cyclin dependent kinase 13)
- ADH5 (alcohol dehydrogenase 5 (class III), chi polypeptide)
- CRH (corticotropin releasing hormone)
- DKFZP434A062 (uncharacterized LOC26102)
- GDPD5 (glycerophosphodiester phosphodiesterase domain containing 5)
- CYLD (CYLD lysine 63 deubiquitinase)
- HDGFL3 (HDGF like 3)
- EHBP1 (EH domain binding protein 1)
- HNRNPH2 (heterogeneous nuclear ribonucleoprotein H2)
- ITGA4 (integrin subunit alpha 4)
- C5 (complement C5)
- ASGR2 (asialoglycoprotein receptor 2)
- ASRGL1 (asparaginase and isoaspartyl peptidase 1)
- IGF2R (insulin like growth factor 2 receptor)
- HTR3A (5-hydroxytryptamine receptor 3A)
- KAZN (kazrin, periplakin interacting protein)
- EPN2 (epsin 2)
- CDC20 (cell division cycle 20)
- APOD (apolipoprotein D)
- ATP11B (ATPase phospholipid transporting 11B (putative))
- NOTCH1 (notch receptor 1)
- FSCN1 (fascin actin-bundling protein 1)
- GNL3L (G protein nucleolar 3 like)
- GHRHR (growth hormone releasing hormone receptor)
- ASPHD1 (aspartate beta-hydroxylase domain containing 1)
- TAX1BP1 (Tax1 binding protein 1)

Down-regulated or lower (39):
- AAK1 (AP2 associated kinase 1)
- ACTB (actin beta)
- ADGRB1 (adhesion G protein-coupled receptor B1)
- ADSL (adenylosuccinate lyase)
- AKR1A1 (aldo-keto reductase family 1 member A1)
- ARHGAP35 (Rho GTPase activating protein 35)
- ARL6IP4 (ARF like GTPase 6 interacting protein 4)
- ASAP2 (ArfGAP with SH3 domain, ankyrin repeat and PH domain 2)
- ATP2B1 (ATPase plasma membrane Ca2+ transporting 1)
- B3GALT2 (beta-1,3-galactosyltransferase 2)
- B9D2 (B9 domain containing 2)
- BAHD1 (bromo adjacent homology domain containing 1)
- BCLAF1 (BCL2 associated transcription factor 1)
- BMP7 (bone morphogenetic protein 7)
- CADM4 (cell adhesion molecule 4)
- CASKIN2 (CASK interacting protein 2)
- CCDC33 (coiled-coil domain containing 33)
- CCDC40 (coiled-coil domain 40 molecular ruler complex subunit)
- CCNH (cyclin H)
- CDK16 (cyclin dependent kinase 16)
- CHD5 (chromodomain helicase DNA binding protein 5)
- COLQ (collagen like tail subunit of asymmetric acetylcholinesterase)
- CTBP2 (C-terminal binding protein 2)
- DCP1A (decapping mRNA 1A)
- DKC1 (dyskerin pseudouridine synthase 1)
- DNTTIP2 (deoxynucleotidyltransferase terminal interacting protein 2)
- DYNLL1 (dynein light chain LC8-type 1)
- DYRK1B (dual specificity tyrosine phosphorylation regulated kinase 1B)
- EIF4B (eukaryotic translation initiation factor 4B)
- ESRRG (estrogen related receptor gamma)
- FXYD7 (FXYD domain containing ion transport regulator 7)
- GORASP2 (golgi reassembly stacking protein 2)
- HDHD5 (haloacid dehalogenase like hydrolase domain containing 5)
- HLA-DMA (major histocompatibility complex, class II, DM alpha)
- ITCH (itchy E3 ubiquitin protein ligase)
- LINC01565 (long independently transcribed non-coding RNA 1565)
- LPCAT4 (lysophosphatidylcholine acyltransferase 4)
- SH3BP5 (SH3 domain binding protein 5)
- ZNF451 (zinc finger protein 451)
